Organism: Homo sapiens
Source: Enrichr library Proteomics Drug Atlas 2023
Set type: proteins whose abundance changes after treatment with a compound
Resource: https://www.nature.com/articles/s41587-022-01539-0

Up-regulated or higher (141):
- RPS23 (ribosomal protein S23)
- ABRACL (ABRA C-terminal like)
- RAD51AP1 (RAD51 associated protein 1)
- CYBA (cytochrome b-245 alpha chain)
- MEGF8 (multiple EGF like domains 8)
- AMOT (angiomotin)
- CPAP (centrosome assembly and centriole elongation protein)
- COMMD7 (COMM domain containing 7)
- RPS24 (ribosomal protein S24)
- RGN (regucalcin)
- SLC16A6 (solute carrier family 16 member 6)
- PRDX2 (peroxiredoxin 2)
- ALDH1A1 (aldehyde dehydrogenase 1 family member A1)
- ISYNA1 (inositol-3-phosphate synthase 1)
- ENO1 (enolase 1)
- TCOF1 (treacle ribosome biogenesis factor 1)
- RPL13A (ribosomal protein L13a)
- PLK2 (polo like kinase 2)
- NME2 (NME/NM23 nucleoside diphosphate kinase 2)
- NR4A2 (nuclear receptor subfamily 4 group A member 2)
- FRK (fyn related Src family tyrosine kinase)
- EEF1A1 (eukaryotic translation elongation factor 1 alpha 1)
- TUBAL3 (tubulin alpha like 3)
- SH3BP5 (SH3 domain binding protein 5)
- DERPC (DERPC proline and glycine rich nuclear protein)
- RBM48 (RNA binding motif protein 48)
- SERBP1 (SERPINE1 mRNA binding protein 1)
- PCBP3 (poly(rC) binding protein 3)
- EZR (ezrin)
- ZNF805 (zinc finger protein 805)
- CAPN6 (calpain 6)
- NUP37 (nucleoporin 37)
- DES (desmin)
- CBX3 (chromobox 3)
- NFE2L2 (NFE2 like bZIP transcription factor 2)
- VMA21 (vacuolar ATPase assembly factor VMA21)
- GSTO1 (glutathione S-transferase omega 1)
- SPATA2 (spermatogenesis associated 2)
- AMOTL2 (angiomotin like 2)
- FBXO42 (F-box protein 42)
- SERPINE1 (serpin family E member 1)
- HSPA6 (heat shock protein family A (Hsp70) member 6)
- GDF15 (growth differentiation factor 15)
- PPIA (peptidylprolyl isomerase A)
- H4C1 (H4 clustered histone 1)
- PARP14 (poly(ADP-ribose) polymerase family member 14)
- UBE2A (ubiquitin conjugating enzyme E2 A)
- TNKS2 (tankyrase 2)
- CNTNAP4 (contactin associated protein family member 4)
- CKS2 (CDC28 protein kinase regulatory subunit 2)
- PKM (pyruvate kinase M1/2)
- ZFP36 (ZFP36 zinc finger CCCH-type)
- SON (SON DNA and RNA binding protein)
- HES1 (hes family bHLH transcription factor 1)
- AMOTL1 (angiomotin like 1)
- SPTBN4 (spectrin beta, non-erythrocytic 4)
- NONO (non-POU domain containing octamer binding)
- ZNF200 (zinc finger protein 200)
- RPL23 (ribosomal protein L23)
- CPPED1 (calcineurin like phosphoesterase domain containing 1)
- TMEM219 (transmembrane protein 219)
- H2AZ1 (H2A.Z variant histone 1)
- TTLL4 (tubulin tyrosine ligase like 4)
- H1-0 (H1.0 linker histone)
- SERPINB8 (serpin family B member 8)
- H1-5 (H1.5 linker histone, cluster member)
- FBN3 (fibrillin 3)
- CLK1 (CDC like kinase 1)
- CASC3 (CASC3 exon junction complex subunit)
- KAT6A (lysine acetyltransferase 6A)
- TMCO6 (transmembrane and coiled-coil domains 6)
- RPS3A (ribosomal protein S3A)
- RPL6 (ribosomal protein L6)
- AMPD1 (adenosine monophosphate deaminase 1)
- GON7 (GON7 subunit of KEOPS complex)
- KCTD12 (potassium channel tetramerization domain containing 12)
- LDHB (lactate dehydrogenase B)
- PPCDC (phosphopantothenoylcysteine decarboxylase)
- ZNF263 (zinc finger protein 263)
- ILF2 (interleukin enhancer binding factor 2)
- ACTN1 (actinin alpha 1)
- CACNA1E (calcium voltage-gated channel subunit alpha1 E)
- DIPK1B (divergent protein kinase domain 1B)
- RHOC (ras homolog family member C)
- MDH2 (malate dehydrogenase 2)
- TNKS (tankyrase)
- PSMC1 (proteasome 26S subunit, ATPase 1)
- PRDX1 (peroxiredoxin 1)
- F13A1 (coagulation factor XIII A chain)
- ARFIP1 (ARF interacting protein 1)
- RPL18A (ribosomal protein L18a)
- SAXO6 (stabilizer of axonemal microtubules 6)
- SETDB2 (SET domain bifurcated histone lysine methyltransferase 2)
- MT1X (metallothionein 1X)
- CLIC1 (CLIC family member 1)
- RPL12 (ribosomal protein L12)
- GHITM (growth hormone inducible transmembrane protein)
- CREBZF (CREB/ATF bZIP transcription factor)
- RPL27 (ribosomal protein L27)
- WSB1 (WD repeat and SOCS box containing 1)
- GNB2 (G protein subunit beta 2)
- PSAT1 (phosphoserine aminotransferase 1)
- RPS20 (ribosomal protein S20)
- RPL17 (ribosomal protein L17)
- HECW1 (HECT, C2 and WW domain containing E3 ubiquitin protein ligase 1)
- MYO15A (myosin XVA)
- BLZF1 (basic leucine zipper nuclear factor 1)
- PITPNM2 (phosphatidylinositol transfer protein membrane associated 2)
- DST (dystonin)
- RPS27A (ribosomal protein S27a)
- SSR3 (signal sequence receptor subunit 3)
- CYP51A1 (cytochrome P450 family 51 subfamily A member 1)
- RPL10 (ribosomal protein L10)
- JUN (Jun proto-oncogene, AP-1 transcription factor subunit)
- GAPDH (glyceraldehyde-3-phosphate dehydrogenase)
- LRRC59 (leucine rich repeat containing 59)
- ITGB3BP (integrin subunit beta 3 binding protein)
- CARHSP1 (calcium regulated heat stable protein 1)
- SP100 (SP100 nuclear body protein)
- EGR1 (early growth response 1)
- TUBB (tubulin beta class I)
- EIF5A (eukaryotic translation initiation factor 5A)
- DHRS3 (dehydrogenase/reductase 3)
- RPS8 (ribosomal protein S8)
- TMEM184B (transmembrane protein 184B)
- UBE2B (ubiquitin conjugating enzyme E2 B)
- NUCKS1 (nuclear casein kinase and cyclin dependent kinase substrate 1)
- SGMS1 (sphingomyelin synthase 1)
- PBK (PDZ binding kinase)
- SLC26A11 (solute carrier family 26 member 11)
- DYNLL2 (dynein light chain LC8-type 2)
- P4HB (prolyl 4-hydroxylase subunit beta)
- ZG16B (zymogen granule protein 16B)
- EPDR1 (ependymin related 1)
- RNF146 (ring finger protein 146)
- ENO3 (enolase 3)
- UBC (ubiquitin C)
- TNFRSF1A (TNF receptor superfamily member 1A)
- PKLR (pyruvate kinase L/R)
- NIBAN1 (niban apoptosis regulator 1)
- MOCOS (molybdenum cofactor sulfurase)

Down-regulated or lower (145):
AEN, AHR, ANKEF1, APPBP2, ARID5B, ARL4A, ATF6B, AXL, B4GALT5, BAD, BAHCC1, BAHD1, BMP1, BMP4, BORCS6, CCDC170, CCND1, CCNF, CDC25B, CDKN3, CDON, CDX2, CEP55, CEP57, CEP70,
CERCAM, CFAP97, CHAC1, CLSTN1, CLTCL1, CMIP, COA5, CPE, CXXC5, DHFR, DHRS2, DHRSX, DUSP14, EED, EIF2AK1, FAT3, FBXL16, FBXL2, FBXO17, FBXO33, FYTTD1, FZR1, GAS6, GPBP1, GPR179,
GSR, HMG20B, HSD11B2, IGFBP2, IGFBP6, IL10RB, ITM2C, KLF3, KLHL21, KLHL23, KLHL9, LMO4, LRP10, M1AP, MAGEA2, MAP3K12, MARCHF7, MCL1, MCOLN1, MEF2A, METTL22, MIIP, MKNK2, MLPH, MORF4L2,
MSLN, MSX1, MT2A, MTFR2, MTR, N4BP2L2, N4BP3, NAGS, NCOA4, NDFIP2, NEK2, NKIRAS1, NMRAL1, NOS3, NOVA2, ODC1, ODF2, OSGIN2, OSMR, PARPBP, PCLAF, PMS1, PPARGC1B, PRAME, PRELID1,
PRELID3B, PRRX2, PRXL2C, QTMAN, RBIS, RHOBTB3, RNF130, RTL6, SCAND1, SEC14L1, SEMA3C, SEPTIN7, SERPINC1, SLC25A29, SLC35F3, SMAD1, SOCS6, SOX12, SPIN2B, STEAP3, STK17A, STMN3, SVBP, SYTL3, TBC1D30,
TGDS, THAP1, TICAM1, TNNI3, TNS1, TOB1, TOB2, TRIB1, XPA, ZBED5, ZBTB5, ZMYND19, ZNF12, ZNF185, ZNF217, ZNF354B, ZNF580, ZNF655, ZNF711, ZNF770

Gene set: STF-31
